# RNF40 KD human GSE38173 sample 1378

Organism: Homo sapiens
Source: Enrichr library Gene Perturbations from GEO
Set type: genes differentially expressed after knockdown, knockout, mutation or overexpression of the named gene
Resource: http://www.ncbi.nlm.nih.gov/geo/

Up-regulated or higher (200):
GEMIN4, SNAPC2, PUF60, RNF31, MMS19, TMBIM1, ERGIC1, TPM3P9, LMBR1L, KPRP, PRRX2, PTDSS2, VSIG4, WASF2, TMEM160, SERTAD1, RNU105C, PFDN2, GPC2, RBM14, SNORA79, TULP3, MIR9-1, ST20, UBQLN4,
RASA3, LTBP2, SLC35B1, FOXF2, TTLL12, EXT1, H4C12, NCR1, LRFN5, PMM2, MIR300, MLEC, C6orf47, SLC35C1, PHB1, MYO9B, JDP2, CACNB3, SLC25A10, DAPK3, ELF3, KCTD2, CKS1B, PTGES3L-AARSD1, SLC25A22,
LAMC1, TPI1P2, RHOG, E2F1, CREB3L2, SLC61A1, JMJD8, MOV10, MRPL58, FAM89B, PWP2, SNTA1, CRKL, SNORD3A, RNA28S5, SALL2, TRPM4, FKBP10, GCN1, MORF4L2-AS1, MVB12A, CFAP126, LRRC52, RNU1-1, PELP1,
MALAT1, ZBTB7A, SPOUT1, LRG1, HOMER3, COL6A1, CYBC1, FLNA, ANP32A, TMEM79, ZNF707, GSDMD, RAB11FIP5, ADAMTSL2, RAF1, SCARNA22, PP14571, KLK1, MBD6, ANKRD13A, PEDS1, U2AF1, MUS81, BRAT1, COPZ1,
FRMD7, MMP14, PPP1R14A, CCDC167, MT1M, IQGAP3, LDLR, PTDSS1, GAGE12E, RNU1-3, ADPRS, MSTO2P, ELOVL1, MRPL36, SEPHS2, CHAF1B, TMEM184B, FAM162B, NADSYN1, TYK2, SNORA29, PIGX, SMAP2, TMEM250, PLEKHF1,
RNY3, WIPI1, GAGE12H, TMCO1, INPPL1, TAGLN2, ST6GALNAC6, CHST2, LAMB2, STARD8, SKIC2, MIEN1, SAC3D1, DHCR24, SNHG3, ENG, RSAD1, TMEM214, WDFY1, PRXL2B, PPBPP2, TOR1A, BAG6, MAPKAPK3, ACTG2,
NXT1, MYADML, ACADVL, NDUFA6, ZFP36L1, WWC1, DLG4, TYRO3, VPS9D1, LPCAT1, SPSB1, ENTPD6, SBF1, CAVIN1, MRM1, PLOD1, STAT5A, UQCC3, LZTR1, SCFD2, GANAB, FASN, KLHL21, SSBP4, ATG7,
ELF4, PXN, FAM171A1, RAVER1, PMPCA, WFS1, PCDHA4, GAGE8, LLGL1, NPDC1, POM121L12, TAF15, SURF4, DYNC2I2, PMM1, EIF3F, PHAF1, DOK1, ZNF575, CAPN2, POLR3E, ACAD9, ATP6V0D1, DDX28, ASF1B

Down-regulated or lower (400):
AASDHPPT, ACTR2, ACTR3, ACTR6, ADAMTS1, ADAMTS5, AFF4, AIDA, AIMP1, AK6, ALG5, ALOX5AP, ALS2, ANAPC13, ANKRA2, ANKRD1, ANXA1, ANXA4, APOLD1, ARL6IP1, ARL8B, ARPC3, ARPP19, ASNSD1, ATP5PB,
ATP6AP2, ATP6V1A, ATP6V1G1, AZIN1, BCHE, BCL2A1, BICC1, BMI1, BNIP2, BORA, BRIX1, BTBD1, C11orf58, C1D, C1GALT1, C6orf120, C6orf62, CADM1, CALM2, CAPZA1, CAPZA2, CCDC116, CCDC59, CCL20, CCL3L3,
CCN1, CCN3, CCNC, CCNG1, CCNH, CCT8, CD164, CD55, CDK1, CEP20, CEP55, CETN2, CETN3, CHMP2B, CHMP5, CISD1, CLINT1, CLMP, CMAS, CMPK1, CNOT8, COG6, COMMD10, COMMD8, COPB1,
COPS4, COQ10B, CPNE3, CPOX, CRBN, CRYZ, CSE1L, CTNNAL1, CTSO, CXCL1, CXCL6, CXCL8, CYP1B1, DAW1, DCAF13, DCAF13P3, DCK, DCTN4, DCTN6, DDAH1, DDX1, DDX21, DENND10, DENND2A, DENND5B,
DIPK2A, DKK1, DLAT, DLD, DLGAP5, DNAJB9, DNAJC15, DPM1, DR1, DTWD1, DUS4L, DYNC1LI1, EEF1E1, EIF1AY, EIF2A, EIF3A, EIF3CL, EIF3E, EIF4A2, ELL2, ELOC, ENTPD4, ERGIC2, ERLEC1, ETFRF1,
FBXL19, FBXO33, FKBP1AP1, FKBP3, FOXQ1, FSTL1, FUNDC1, FZD6, GDF15, GET1, GFPT1, GGH, GGPS1, GJA1, GLYR1, GMFB, GNPDA2, GOLGA5, GPAM, GPX8, GSKIP, GTF2F2, H1-0, H3P6, HACD3,
HDIP1, HIGD1A, HMGB1, HNRNPH3, HSD17B12, HSDL2, HSP90AA1, IER3IP1, IFI44, IFRD1, IL11, IL1A, IL1B, IL6, IMPA1, INSIG2, IPO11, ITGB3BP, JKAMP, KATNBL1, KCNJ2, KCTD12, KCTD3, KLHL2, KLHL9,
KPNA3, KPNA4, KPNB1, KYNU, LANCL1, LARS1, LMAN1, LUM, LYSMD2, MAD2L1, MAP3K14, MAP7D3, MAPK6, MAPRE1, MCL1, MED21, MED30, MED9, METAP2, MEX3C, MFSD1, MICU2, MINPP1, MIR100HG, MIR515-2,
MIX23, MLLT11, MMADHC, MMD, MMP3, MOAP1, MRPL1, MRPL3, MRPL50, MRPS10, MTDH, MTPN, MTX2, MYO1B, NAA50, NAB1, NACA2, NARS1, NBPF9, NCEH1, NDFIP2, NDUFA5, NDUFS1, NECAP1, NECTIN3,
NFE2L2, NIFK, NMD3, NME7, NOCT, NOL11, NOP58, NRAS, NUP54, OARD1, OGA, ORC3, PAN3, PAPPA, PAWR, PBDC1, PBK, PCNP, PDHX, PDP1, PGM2, PGRMC1, PID1, PIK3C3, PJA2,
PLA2G4A, PLS3, PMAIP1, POC1B, POLG, PON2, PPP2R3C, PRIMPOL, PRMT3, PRPS1, PSMA3, PSMA4, PSMC6, PSMD14, PTGS2, PTPN11, RAB11A, RABGGTB, RAD51AP1, RADX, RAP1B, RBM7, RCN2, RCOR3, RGL1,
RGMB, RGS2, RHEB, RND3, RNF40, RPF1, RPF2, RPL36AL, RPL7, RRAS2, RSL24D1, RTCA, RTN4R, RTRAF, RUMY4, RWDD4, RYBP, SACM1L, SARNP, SBDS, SCARB2, SCG5, SCOC, SEC23A, SELENOT,
SEPTIN11, SERPINB2, SERPINB7, SF3B6, SHISA2, SIPA1L3, SLC11A2, SLC26A2, SLC26A4, SLC35B3, SLC35F5, SLC35G2, SLC38A9, SLC4A4, SMIM13, SMIM19, SMURF2, SNORA6, SNX4, SOWAHC, SPIN4, SPPL2A, SRP72, SRPK1, SRSF11,
SRSF3, SRSF7, SSR1, ST13, STAMBPL1, STC1, STK26, STK3, SUB1, SUCLA2, SUGT1, SUMO1P3, TANC1, TARS1, TATDN1, TBC1D19, TBPL1, TCEAL9, TENM3, TFAM, TFB2M, TFRC, THAP10, THAP12, THBS1,
TIMM8A, TMED5, TMED7, TMEM126B, TMEM167A, TMEM245, TMEM33, TNFRSF11B, TOMM20, TOP1P2, TRAM1, TRAPPC8, TRMT10C, TSLIG2, TUBGCP5, TUG1, TVP23B, TXNDC9, UAP1, UBA3, UBE2N, UBE2NL, UBE2Q2, UBE2V2, UCHL3,
UGCG, UHMK1, UQCRBP1, USH1G, USP3, USP38, USP6, UTP3, VAMP7, VBP1, VDAC1, VPS35, WDR26, WNT5A, XPO1, YAP1, YIPF4, YPEL5, ZFAND5, ZFAND6, ZFR, ZMPSTE24, ZNF264, ZNF281, ZW10

Study: GSE38173
